Organism: Homo sapiens
Source: Harmonizome dataset Carcinogenome Chemical Perturbation Carcinogenicity Signatures
Set type: small molecule perturbation
Association: gene-small molecule perturbation associations by differential expression of gene following small molecule perturbation
Measurement: gene expression by L1000 assay

Increased expression (11):
- ABHD6 (abhydrolase domain containing 6, acylglycerol lipase)
- AMDHD2 (amidohydrolase domain containing 2)
- SLC25A14 (solute carrier family 25 member 14)
- NFKBIE (NFKB inhibitor epsilon)
- GET1 (guided entry of tail-anchored proteins factor 1)
- ACAA1 (acetyl-CoA acyltransferase 1)
- RALA (RAS like proto-oncogene A)
- NUCB2 (nucleobindin 2)
- PRR15L (proline rich 15 like)
- FIS1 (fission, mitochondrial 1)
- SLC38A2 (solute carrier family 38 member 2)

Decreased expression (16):
- KRT14 (keratin 14)
- UFM1 (ubiquitin fold modifier 1)
- MCUR1 (mitochondrial calcium uniporter regulator 1)
- STXBP2 (syntaxin binding protein 2)
- LYPLA1 (lysophospholipase 1)
- CLPX (caseinolytic mitochondrial matrix peptidase chaperone subunit X)
- OXA1L (OXA1L mitochondrial inner membrane insertase)
- HS2ST1 (heparan sulfate 2-O-sulfotransferase 1)
- MSN (moesin)
- MAP4K4 (mitogen-activated protein kinase kinase kinase kinase 4)
- HSPA1A (heat shock protein family A (Hsp70) member 1A)
- SEC61A1 (SEC61 translocon subunit alpha 1)
- ARAP3 (ArfGAP with RhoGAP domain, ankyrin repeat and PH domain 3)
- CCT5 (chaperonin containing TCP1 subunit 5)
- FLNA (filamin A)
- DYNC1LI2 (dynein cytoplasmic 1 light intermediate chain 2)

Set: CRCGN017_MCF10A.WT.HP_24H:L08
acrylonitrile 38.09 um perturbation at 24 h in MCF10A.WT.HP (Carcinogenome)
